Organism: Homo sapiens
Source: BioGRID ORCS
Library: Brunello (human) (CRISPRn, knockout, Cas9)
Format: Pool, positive and negative selection
Genes scored: 19115
Analysis: Differential CRISPR score
Hit criterion: Score.1 (CRISPR Score (CS)) < -3.0 OR Score.1 (CRISPR Score (CS)) > 3.0
Study: Chen X (2019), PMID 31048321

Hits (1142):
RGP1, KXD1, CFDP1, VTA1, QRICH1, SLC38A2, DOLK, C19orf44, RPL24, PSKH2, TMEM220, RANBP1, AGPAT2, RPH3AL-AS1, EEA1, UBAP2, PRAP1, HASPIN, TOMM70, FGF2, MCOLN2, VARS2, PTS, SETD1A, CAPRIN1,
MALSU1, ZMYND10, ZWILCH, INTS1, TBC1D3G, TIMM23, SERBP1, ATP5MF-PTCD1, KIFC2, INTS11, KPNA2, CITED1, PLA2G10, POLK, SLC6A18, SPDYE2B, RPL15, PRAMEF33, SELENOS, DDX11, LAMTOR4, GOSR1, STOML2, KAT5, CISD1,
FGFBP3, FOXN2, USF2, NCKIPSD, FBXO3, MTG2, MAF, SSU72, NMNAT1, C11orf58, GPR146, SPDL1, UBE2J2, CCT6A, OR5M9, RYR1, WDR75, COA5, PSME3, LRRC58, CSE1L, CDC45, PNRC1, METTL21C, DNAJC9,
OR5H14, SF1, SNRPA1, KCNN2, NUP133, RDH11, ATG12, PYY, THSD7B, NMUR2, MCTP1, APLNR, ALG6, RTN4IP1, ICMT, RDH12, SYNGR2, RBBP7, GADD45GIP1, OR52B6, OR8G2P, RNASE9, SPATA20, CLN6, DGKK,
CLU, BACH1, NSMCE3, STATH, STAT5A, NLRP1, MBTPS2, C1orf162, KIF23, CADM2, GRIK4, TAS2R41, EXOC4, PSMB1, DDX49, CCDC88B, DCTN6, MED26, TMCO6, ZNF519, ERBIN, GLIPR1L2, MED11, CTSC, GPR173,
NDUFAF3, UBE2L3, SCT, WFDC2, NKAP, TMEM236, EIF4E2, MRPS21, USP17L25, KMT5A, DCDC1, ALG13, PEX3, SLC45A4, GIPC1, DSTYK, SDE2, SPX, TYW3, TSPY3, UBE2N, SRSF6, COMMD5, PSMC4, DUX4,
BOLA3, EIF2S3, GAREM2, ZNF786, ADGRD1, LTA, CLPB, TAS2R13, TAF6, TRMT9B, CCNC, MRPL46, ATXN7L3, LINC02868, CXCL14, RPS15A, ODF4, GLT8D1, PRDX1, MRPL22, SNTG2, CDC20, SULT6B1, PCBP1, ENAH,
CHMP2A, C14orf132, RPS13, USP3, TCIRG1, CMTR1, ZNF407, ADRB1, CH25H, PARN, GDF5, CREB3L2, GCNT2, EPPK1, MYOC, ERC2, PNLIPRP1, AFF3, TSR2, SSR3, SCTR, ISY1-RAB43, SELENOK, ZNF16, CLIC3,
VKORC1L1, POLR1G, OSGIN1, H2BC13, KRABD5, STUB1, TSR1, ZNF430, UTP15, MYO16, METTL6, CFAP61, NOP53, SEMA4D, USP22, EVX1, SNX18, SLX4, RPIA, COG7, PCARE, OSBPL8, RAD51D, MZT1, BCAT1,
DMBX1, NUMB, MECR, YAP1, NPAS3, THOC3, DMPK, PLAGL1, S1PR4, MSANTD2, URGCP, PPP1R2, HPSE, INTS14, CNTNAP4, FAM187B, SIVA1, GSX1, COPS6, METTL15, ACLY, DAZ2, GSR, PHB2, WRAP53,
PDCD11, C2orf80, G3BP2, RNASE1, ANGPT2, MYCBPAP, CARTPT, RFC5, MYDGF, RFPL3, ATPAF1, COLEC10, RUVBL1, FBXW7, HIBCH, POLE, SYT15, AAGAB, ALAD, GABPB1, POLR2J3, TFE3, CENPM, INPP1, ZFAND1,
CYP2S1, ITSN2, RPL28, TBC1D28, RPS26, RHOA, HM13, CEP162, TUT4, GLIPR1L1, SLC25A42, TTK, TGFBR2, U2AF2, TCOF1, TTC32, YRDC, MIB2, LRRC41, ATOX1, DLD, USO1, MAGEA2B, WBP4, EIF2AK1,
ARL4A, LARP4B, AK6, EXOSC2, ITGA1, PPIAL4A, NOL7, DCAF12, FRMD1, SLC8A2, ARNT, AKAP19, RB1CC1, MINK1, ARHGAP9, GUCA1A, MRRF, OR5AN1, SAP30BP, STX17, HTRA2, PCDH10, RBM3, H2AC19, COX7A2,
RAD9A, BRIX1, SPRR2E, DHX8, WSCD1, TRIM67, LEFTY2, RBX1, NAA30, PSMG2, CEP44, TRAM2, OXSM, COL19A1, SAMTOR, PGBD2, USP31, ZNF506, TBCB, PROZ, ATP5F1A, DHPS, CIMIP2C, SRSF2, GATAD1,
FAM219B, NVL, ICA1, IL5, FSBP, RBBP5, HJURP, PSENEN, POLR2L, SPAG1, KRT26, RFC3, NUDT21, MPV17, KCNJ3, SLC30A1, AADAT, PAH, NCLN, VSX2, LIG1, GP5, TULP2, SERPINA11, VCPKMT,
POLR3C, MYC, PIAS3, CENPW, NEO1, NKAPD1, XRCC5, RBP3, FAM153B, SLC16A10, FDX1, ILF3, DROSHA, TUBB6, KBTBD11, ADAM28, EVA1A, NPIPB9, OSCAR, RBBP8, PUM2, FRMD4B, PPP2R2A, H2BC14, TAF5,
SIPA1L1, PMPCA, DAP, NOP10, H3-3B, UCP3, KCNK15, TASP1, SYNCRIP, NDUFA2, YY1, SPINK4, PLS1, P2RX1, RPS6, HAUS8, H2AC4, CHAF1B, NUP85, MRPS17, TRIT1, RAD50, OSR2, POLD3, DRAM2,
CUL2, ETF1, GAL3ST1, UBE2D3, TRAPPC5, ANP32E, TBC1D13, AKAP3, OSR1, SELENOF, GTPBP6, PRR20B, PRRC1, CES1, ARIH1, MEPCE, EIF2S1, USP24, PITRM1, C1orf174, TRANK1, WASHC4, YBEY, REEP3, LSG1,
PIGY, SCAMP5, TSC22D2, AKAP8L, NDUFA1, PARG, MBTPS1, CSNK1A1, RABGGTA, RPL27, USP17L22, SLC25A15, MEGF10, IFT54, MTFMT, CABP7, PTRH1, BANP, RELL2, KDR, CCND3, ZFYVE16, KRTAP9-7, AMER3, CUL4A,
ZNF561, H3C4, TPM1, OR6P1, PRAMEF19, HP, FAXC, LIF, GDF2, CDH23, JAG1, TXN, GABPA, ATP13A1, OR5F1, PLEKHB1, TMEM69, IRX6, TMEM151A, PRPF6, ZNF573, EEF2KMT, USP17L26, CTNNBL1, MS4A12,
ZNF766, KCNA6, CHGA, EHHADH, BCLAF1, KYAT1, SNRPD2, GAP43, SMC6, GNRHR, EYA2, POTEJ, PAICS, ANKRD54, ADAMTS8, MRPL13, WNT7A, LTO1, SOD2, RHBDL2, SPINDOC, LONP1, BOP1, C4orf36, LRRC47,
ODF2, MALRD1, HMX1, NELFCD, TRIM8, LSM8, DUS3L, PRR19, TRIM39-RPP21, PRR4, CACNB3, FKBP1A, OVCA2, ZNF804A, MAPK1IP1L, ARPC4, BECN1, SLC6A16, DCHS1, KIR3DL3, SACK1H, MTA2, RPS27A, BMI1, ATP5PD,
ZNF227, PFAS, FAM199X, HEATR1, DENND4B, COPS7B, SNX32, DCAF5, SLC25A28, NDUFS2, POLR3G, PLSCR1, GMPS, FGF17, MFAP4, SPINT4, KCNH4, DISP3, FOXD4L4, SPTBN4, PSMC3, TIMM29, TRIM41, MICAL2, PRRT2,
ATP5MC3, ELMOD1, QARS1, UGP2, SURF1, TIAM2, DGKA, IQCB1, SP3, MMP21, ZNF664-FAM101A, ATP6V1E1, FAM76A, FIGNL1, HMGB2, SRBD1, TCEAL1, FLAD1, NPIPA8, MICOS13, MINAR2, RIMKLB, KRT8, SLC18A2, TNIP1,
LPIN1, CD70, PRKAG1, LCTL, CRIPT, SEL1L3, FNTB, TRMT1L, MANEAL, CLSTN3, PEX11G, BOLA2, WIZ, TFRC, CCDC136, RETSAT, DYNLL1, MTMR10, CYREN, H2AC14, RAB3D, RACK1, SLC35B3, SLC25A22, ZBTB6,
OR51L1, PCNP, KRTAP10-10, PDE12, RTN4, ZG16B, YME1L1, DORIP1, KLF16, ERLIN2, XPO1, GSC2, MASTL, CDC40, TNFSF13, COL17A1, EIF3B, CABIN1, CRYAB, ARFGEF1, PRODH2, CDK5, BORCS8, RPS15, ZNF697,
TMEM121, LIMD2, PRLHR, PCDHGA4, OTP, PSMB11, SF3B4, NKX6-3, TIMM13, TTLL12, ACVRL1, ADAP1, SLC33A2, GNB1L, LENEP, MED14OS, ADSL, ANXA8L1, DAXX, OR4K1, CT47A1, SNX8, HDAC7, ZFR2, ZNF438,
AFAP1, SPATA18, S100A1, TUBA4A, CT47A8, PRDM12, CAMKK2, WDR74, PDCD1LG2, OR2T5, PRH2, CIAO2B, NKX1-2, U2AF1, B3GAT2, CCL21, NDUFAF4, NBPF20, SEC22A, PLEKHG5, FXR1, ZNF140, DNAJA4, CFAP90, SSR2,
TXNDC9, USP53, FDX2, PGRMC2, SMKR1, OR52L1, LSM7, HEY1, USP34, GPS2, TRMT10C, CHD6, PYGO2, SLC7A2, VSTM2A, FLCN, HES7, TAPBPL, GTF2E2, PLEKHH2, DBR1, MYO1D, IDH2, SRSF11, PPIAL4E,
CHD5, FKBP10, CHRNA9, SLC31A2, NUCB1, FST, PDCD6, TLCD2, CTAGE15, DAO, SULT1E1, LRCH3, XIRP2, RAB40B, BMP1, THOC7, KPTN, UBA5, CASC3, TSC2, PPP1R15B, RRM2, NR1D1, MAPK8IP1, CRHBP,
PPAT, DALRD3, MYT1, SERPINB3, PPIE, PABPN1, VSNL1, MRPS24, DDB1, PAMR1, TSR3, MST1L, DHX16, GINS2, NUP43, IRF8, CENPH, IRS4, ATP6V1D, CMA1, CST2, CDC20B, PRSS56, POU1F1, SUPT3H,
MYO5A, ZNF581, CNTN2, ANKRD65, ADGRF1, ASAH2, PSMA7, TOMM7, SREK1IP1, VSTM5, POU5F2, TICRR, POPDC3, LILRB3, FOXA3, HMGCS2, LIPT2, GEMIN2, VSTM1, GNL3L, ATP5F1B, POTEG, APOBEC3D, GRIN2B, OR2A14,
KREMEN1, PLEKHF2, HLA-DRA, UBE3A, UBE2C, VMP1, CPNE2, TIMM10, PLAU, YKT6, CCNDBP1, SLC22A15, HIP1, MEF2D, ATIC, CABLES1, BNIP3L, GAL, TXNDC5, CENPL, MAP6, ORM1, ARHGAP32, SLC5A9, ARHGEF2,
RCE1, INTS10, PTBP1, GJB4, PGM3, TRAPPC3, CPNE6, ZBTB2, TSSK2, MAMDC4, MMS22L, EML6, LPGAT1, SYMPK, PRR23D2, NDUFA5, DNAJB1, PPIH, SPEM2, HSP90AA1, PAN2, EXOSC10, GZMA, CYB561, NREP,
CCDC24, GGT7, CFAP52, TPI1, TMC5, VCP, FUBP1, TMIGD3, S100A12, TENT5C, COPS2, DNAJC2, DHX30, ARHGAP29, SDHC, MVK, ZNF517, UNKL, S100A7P3, RBMY1J, MRPS25, HHAT, GAGE12C, ZNG1A, TRPC7,
EPS8L1, GPR32, NFAT5, DUSP11, SRPRB, OR2M7, DCTN4, ACSM1, FBXL14, FNDC1, EEF1AKMT1, PTGES, TYW2, ELP4, C16orf82, ART4, HNRNPA0, PIP5K1A, DNAJC5B, EIF1AD, DPPA5, TMEM229B, SH3BGRL, SLC38A4, BYSL,
TFB1M, CSTF1, ACP2, NDUFB11, SELP, PRSS48, APCDD1L, PFDN5, RPS6KA1, CAND1, SFXN5, GGA3, EFNA5, PTGES2, RPAIN, ZFP69B, FCHO2, IMMT, MYO18B, PSMC6, HMGN2, DGKQ, SDS, SLC9D1, WBP11,
COQ9, KCNK16, RBBP6, HCFC1R1, TOMM20L, NRAP, RGS17, GIPR, CCNT1, DYNLL2, DAZAP1, NUFIP1, C14orf119, ANO10, CSGALNACT2, OR5M1, RANGAP1, F8A2, ATG9A, INO80B, RECK, ARMCX1, RPL11, GNL3, CLCC1,
LINC00452, TRAPPC4, SAMD5, CHST6, GNPNAT1, ACTBL2, NDUFC2, PRKG2, DCP1A, ALG3, STXBP5, PACS1, PALM2AKAP2, MRPL38, SDHB, DTL, ULK2, LRIF1, MAX, COL4A2, MPV17L2, UTS2, CNGA4, NGLY1, B4GALT3,
DRAP1, TMEM258, RBM22, MST1, POLD4, NDUFA6, DPM3, CDC27, LGALS7B, SUPT6H, DCAF15, SLC35G4, BTBD7, PPRC1, TESK1, ANOS1, CAPZA3, MYO1F, INAFM1, FCRLB, PIGR, RBM8A, PSMD1, C19orf18, DDX42,
SERPINA12, ZNF705G, SAMD10, MTERF4, RLN2, GLB1L2, MCL1, MGAT3, 729574, PRORP, IBA57, RNF185, IKBKG, GAPDH, USP17L8, MAT2A, AIFM1, BCL2, RBM14-RBM4, RSF1, PAXBP1, RNF213, PTCH1, NES, PHGDH,
SLC25A1, TXK, ADAM33, AKR1C1, IPO9, PIGN, EFCAB11, TIGD2, PGRMC1, XRN2, CLNS1A, RANBP3, GLIS2, FAAH, CXCL5, ARPIN-AP3S2, MAK, GALNT11, COX4I1, POLR2A, CTNNA1, NOB1, MSR1, KLHL11, TIMM22,
IMPDH1, SEMA3C, SLC19A1, NPY4R, NDUFB4, MSMO1, PPIAL4F, OR5K1, RPL14, TUBGCP2, CRLS1, ZMIZ2, USP45, RAB15, TLR4, KIF4B, OSM, LIPK, ANTXRL, SRCAP, C6orf47, MIX23, PAX2, RPL6, INPP4A,
RTEL1, TPTE, CAMSAP2, SLC23A2, RPF2, MDM4, APBB3, TCP1, GFM2, ANKRD17, RPL34, CSF1R, NDC1, RPL31, TUBB8, NOTO, FBL, RPL26, RNF114, DBP, DNMT3A, MLLT6, ABCE1, SLC9A3, COPE,
SRSF1, VPS53, HR, LRRC73, WDR82, BPIFC, MTX3, BARD1, HMMR, RBMXL2, PRMT9, PAIP2, H3C14, ZDHHC23, SEMA7A, MUC5B, CD109, EXOC3L1, VPS33B, MED25, ERMN, PPFIA1, XPO7, SLC41A1, BAK1,
OVGP1, CHCHD6, ZNF136, PCDHA8, COL4A6, B4GALT6, GRK2, PHOSPHO2-KLHL23, CLPSL2, DDX3Y, CCDC17, GPRASP3, TP53, GID8, ZNF670, BAX, PMAIP1

Screen: Increased/decreased drug resistance in MOLM-13, Venetoclax 2.0 µM
Authors screened for genes whose KO conferred resistance to venetoclax (positive CRISPR score) or sensitivity to venetoclax (negative CRISPR score)
Cells: MOLM-13 (Acute Myeloid Leukemia Cell Line)
Setup: Drug Exposure, 16 Days, Venetoclax 2.0 µM
Phenotype: response to chemicals
